Organism: Homo sapiens
Source: Enrichr library Sciplex Drug Perturbation Signatures 2025
Set type: genes differentially expressed after treatment with a drug or compound
Resource: https://jaspar.elixir.no/

Up-regulated or higher (499):
SECISBP2 RPL10A BLZF1 ZKSCAN1 FGF12 TCEAL4 LOC102724023 NECTIN2 CDH18 SNX14 NAV2 NONO HEATR1 STK24 PTBP2 RPL5 MCM3 KATNIP STK38 MAGI3 CD24 PRDX2 RERE CABLES1 EEF1D
HNRNPK CPT1A WAC CTNND1 THOC1 DCAF11 RPS10 CNKSR3 WSB1 PSD4 FER HNRNPU RSF1 SH3RF1 EIF4G3 ZBTB7A MEPCE CD9 YWHAB HS3ST3A1 SMIM14 BAZ1B AP1G1 MRPL19 PLEKHA8
ST6GALNAC2 CDC42BPA CBFA2T2 ANKRD11 DAPK3 ATXN7L3B ARHGAP21 SPOPL BAZ2B TJP1 PREPL ZMYM4 ESYT2 AFDN TRAPPC9 TRIQK RACK1 FMN1 EMP2 EEIG1 KAT7 GNL1 TRIM37 RNF169 KIF5B
MAP3K14 ARTN ZIC1 THUMPD2 BCCIP DNAJC22 DNAH14 AGR2 ERC2 ATP5PB KDM4B LMF1 MYOF DNASE2 APPBP2 COL12A1 IRX3 ASH1L IREB2 PDLIM5 CRIM1 IFT140 STC2 GOLGA2 PBX1
CLEC16A DEK PDS5B HIP1 NR2C1 EZH2 BPTF BCL7A BOD1L1 SOS1 CELF1 RERG SEMA3C INVS LOC112694756 MACF1 SPG11 PTPN13 USP8 EEF1A2 MCCC2 DYM TGOLN2 HSH2D ACYP2
ERBB3 GPBP1L1 SBNO1 PDZRN3 PCF11 ERBB4 ZNF316 FBXL18 PHIP ROCK2 FOXN3 RBM3 SMYD3 CMBL RAPH1 RPS16 TAOK3 TRIOBP LGALS3 NPEPPS SIL1 GOLGB1 RARS1 AAGAB ACAP2
CSNK2A2 ENO1 RPS8 NBEA YY1 ADNP AAK1 STARD13 IRF2BPL TARS2 TMEM178B FBP1 ARB2A TACC1 SRSF4 CASP8AP2 PARD6B HSPA5 RPAP3 PALB2 RPN2 ARID5B CAMK1D SETD2 IQGAP1
VAV3 DIAPH2 NRIP1 VAV2 IARS2 ATP5MF HNRNPC PKNOX1 RABEP1 UBE2Q1 ACAD10 ZC3H6 STRN H3-3B NSRP1 AKAP9 TMBIM6 SLC25A21 ATP6V1G1 MDGA2 PXDN SDK1 MAPK9 SGMS1 ITPRID2
ZNF770 UBE4B ARFGEF3 PARD3B TPD52L1 RAB31 NR2F2 TBC1D9B RPLP0 SLC39A6 IGFBP5 SERP1 MICU2 RPRD1B RAB14 HNRNPA0 BCAS3 FAM13B SMC5 AFG3L2 EEF2 ARMC8 GREB1 ARHGAP24 TBC1D5
ELAPOR1 SMARCC1 GMPS DCP1A GLCCI1 PPP2R5A BAZ1A CTBP2 BLTP1 LARP1 UBE2H EIF3A SORT1 TLK2 UBR5 PTPRF SLC24A1 CXXC5 DDOST TFAP2C PEBP1 DSCAM ITFG1 USP39 CDK6
LMBR1 MRS2 BCKDHB BZW1 COL5A1 EIF4B TM7SF2 WWTR1 POGZ COBL ROBO1 ZCCHC7 CD2AP SERF2 OS9 REST ERGIC2 HEATR6 FBXL4 ATP5F1E SOX12 TMED10 ARFGEF1 ESR1 AK3
SLC7A2 CNOT1 MECOM COX7A2 SMC1A COQ10B DCDC2 GATA3 TRIM24 URGCP VPS13B EXOC4 EFL1 GTF2I LDOC1 RBM12B SCAMP2 MAVS URM1 CBX5 ZMYND8 SLC24A3 EPPK1 CEP170 SPIDR
RMND1 ATRX ZZZ3 GFRA1 NDUFS1 PHYKPL OSBPL9 PIK3R1 ADAMTS19 PGR ZNF106 PLOD2 LCOR SLC38A2 ABHD17B CCDC125 GRAMD1A SCAI PSMA7 RPL36AL TMEM64 ELP2 ZNF292 HMCN1 ARHGAP12
PLCL1 TENM3 XRCC5 MAZ AOPEP CCDC170 GOLIM4 NAALADL2 RABGAP1L DSPP CALCR PPP1R13B CDK17 ARSG ARMC9 CRACDL S100A13 ABCA12 RPS20 BCL2L1 DNAAF9 BABAM2 ADGRG1 SLC12A2 SEC23B
MLPH ANKS1B HDGFL3 LUC7L3 PLCB4 SUMO2 WWC3 KPNA6 IRS1 ZNRF1 GRHL2 SERBP1 HEATR5B MAN1A1 DMXL2 FREM2 CNOT6L CSDE1 ZFP36L1 MVP EVL HDLBP OSBP GPATCH2 HUWE1
SFXN1 TTC3 EHBP1 RBM5 SASH1 ZBTB20 BAG3 RAD21 NIPBL DDAH1 VIRMA UGCG LSM14A PSMB5 NPNT FAM174B FLNB FANCI NECAB1 SLC1A2 H2BC8 OAZ1 KDELR1 BRD7 DNAJC11
FIGN CCDC138 JAK1 TCF25 CNNM4 IMMP2L SSBP3 PALS1 NFATC2 RNF10 BAZ2A AP1S1 ZNF66 ARL3 QPRT RHOBTB3 EGR1 HSP90B1 TMEM164 BMPR2 TNRC6C YEATS2 KTN1 LRRFIP1 NCAM2
PATJ SACK1B FOCAD TESK2 RUNDC1 BRD2 MAP2K2 KIF13A AHNAK GPD2 RBM47 MALRD1 KAT6B ZNF721 CHD7 EPS15 ABCF1 KIFBP HECTD1 CHD6 CTNND2 PRRC2C VGLL4 DAND5 KIAA0319L
PABPC1 CDKAL1 CCT8 G3BP1 KCNK1 DPY19L3 PLXND1 NUCB2 NRCAM FNBP1 RPL29 TMEM120B ZNF217 PKIB GLRA3 NCOA2 LARGE1 USP9X FRAS1 TPR SYTL4 USP25 MAML2 KANSL1 UBR3
SPATA2L AUTS2 NAV3 IPPK CRADD AEBP2 UBXN4 ANKRD50 PTP4A2 SESTD1 SLC9A2 UBL4A TAF1 SLC38A1 SEC22A PAAF1 BTBD9 TBX2 KIF2C UBXN7 AGO2 ATP2C1 MAP3K20 SERINC3

Down-regulated or lower (499):
CHEK2, UIMC1, CANX, TBCA, ECD, YAP1, EPHA6, MKI67, CNOT6, LRIG1, PPP1R12A, ZNF277, FNDC3B, GATD1, FTO, EMC3, LAMP1, HSPA8, DLG1, ANKFY1, USP32, PI4KB, PSMD5, PPP2R5E, AVL9,
USP11, CUX1, KNTC1, ABCC1, TCF7L2, ITGAV, NCBP1, ZNF652, SREBF2, ANKRD17, CORO1B, TPI1, HBS1L, CLTC, ITGB4, KANK2, SENP6, RASAL2, BRI3BP, SPTBN1, TOM1L2, MAN2A1, LPGAT1, HERC4, ATXN7L1,
MRTFB, PTPRE, COPE, CKAP5, GSE1, RPL35A, CDYL, STRN3, NDUFB9, PACSIN2, RPRD2, GPHN, SLC6A14, IFI27, RPLP1, PHF14, SERPINA3, CNOT11, BSG, SKIL, ECHS1, RUFY1, RPL28, CBL, STXBP5,
DHCR7, THSD4, SUPT3H, PTPRS, SLC7A1, MRPL13, RPL32, TMPRSS4, TRIP11, TPD52, FUT8, CERCAM, RNF19A, MROH1, GOLPH3, RPS12, SPG7, CLPTM1, BMP7, USP37, FASN, MYH10, ZDHHC7, PHF12, SERPINA2,
ANXA2, TM2D1, RPS6KB1, UNK, PRR11, OTUD7B, DST, PIGL, ADAM17, NRP1, FLNA, UBAC2, PCDH7, ZC3HAV1, UBA52, UGDH, KDM6A, BRD3, PBX3, PLXNA4, PIK3C2A, DYRK1A, TMCC1, PTRH2, RPL7A,
PRKD1, ABR, TUG1, DYNLT1, CFAP44, TMSB10, PRSS23, PRKCI, POTEF, FBXL17, CCSER1, NUP58, EXOC6B, RPL18A, PRMT3, NME1, NR6A1, FZR1, TMEM131L, USP33, CNOT10, PARN, LONRF2, SDC1, PALLD,
SSH2, WDR45, RAD51B, ADCY9, P4HB, NRDC, RSL24D1, NF1, ANKRD28, RNF216, MSH3, MYO10, ATP2A2, UBAP2, PDIA4, HECTD4, MYO1D, VAPB, MSI2, MED13, DIP2C, EIF6, NUP210L, MTCH2, GNAS,
NAV1, GREB1L, DENND5B, PLEKHF2, SLC37A1, PRPF6, CAMK2G, ANKIB1, TSPAN15, MAPK8IP3, PTPRG, ZFAND3, PRKCA, HSPA4, TOP6BL, VKORC1L1, JUP, PPIB, RAD9A, TBC1D9, PPM1E, DYNC1H1, TFRC, GALNTL6, CD151,
E2F3, UBE2N, RAP1B, DIS3L, JTB, PRXL2A, ARHGEF12, ARHGAP35, ASCC3, HLTF, SPCS3, CMTM6, CPA6, DNAJC5, SAPCD2, ARL8B, CARMIL1, RNF168, ATP6V0E1, MMS22L, SKA2, MEGF9, DDX42, SLC19A1, LDLR,
MTA3, GDE1, TNRC18, IPO9, ZNFX1, ZRANB3, TJP2, IDH2, PTPRK, TSEN2, RPS9, PAXIP1, SETD3, CSE1L, RPS17, USP6NL, ACACA, TRIM33, DOCK4, SQLE, SMG5, WDR20, UBE2G1, GLYR1, JADE2,
NPTN, NOP58, MAPKAP1, TMEM245, PRSS8, SYNE2, INPP4B, RCC1, KRT18, SPTAN1, TET2, ZNRF3, PDXK, MAP4K3, UGGT1, AKAP13, ECE1, COP1, KIF3A, IFI6, ILKAP, RUFY2, CPSF7, CNOT2, DHCR24,
HIVEP3, TMSB4X, HSP90AA1, WASHC5, FOXK1, RASA2, DCLRE1C, RTN4, LPIN1, NT5C2, SLC38A10, SMC6, MZT2A, EPB41L2, ETF1, BBLN, CENPP, SCD, ATAD2B, GAPDH, NHS, CRK, RTN4RL1, NAA35, CDC42BPB,
RFX7, TPM4, WDR70, CTSD, SMURF1, XRCC6, TACC3, RPS29, GNGT1, TBC1D16, SUPT5H, CADPS2, SQSTM1, GNAQ, LDLRAD4, PPM1G, KLHL20, NCOR1, TAF3, OSBPL8, PSD3, SLC6A4, ZNF638, RAD23B, C1QBP,
IFITM3, APOD, SIPA1L3, RNF223, WDR59, WWOX, WARS1, KIF4A, NSD2, NHSL1, ARIH1, USP34, ZFR, CHD1, CCT7, PTGES2, PPM1B, DTNB, VMP1, S100A10, NPDC1, DNASE1, GNB2, PRKAG2, ATG7,
PPP6R3, EIF3B, CRYBG1, KRT8, EPS15L1, RPLP2, GPATCH8, CCNB1, UBC, PLOD3, SLF1, TOP2A, ABCC5, PTPN1, PPM1D, LY6E, PACS1, WNK1, CUEDC1, BCAS4, PMEPA1, SRGAP2, SLC44A2, LGALS3BP, RSRC1,
LSG1, FBXO11, RPL15, PFDN4, TPBG, CYB561, LRP1B, ZHX2, MYO1E, CEP128, SVIL, STRBP, DHX32, HMGCR, CTNNB1, SYNCRIP, TOP1, TOGARAM1, MAP4K5, RLF, FAM168A, TIAM1, RPS18, MDM2, PARP14,
POLR2L, STARD10, MTCL2, DIAPH1, ATP5F1B, RGS6, CLU, APBB2, MON2, GAN, TRAP1, TUBD1, SPTBN2, BRIP1, FBXO42, ATXN2, NCOA3, ALG8, FUCA2, MMS19, ANXA4, CTNNA1, ST3GAL1, ADRM1, PIAS1,
PTPRA, NUMB, PITPNB, NUDC, ENAH, PHB2, DNAJC1, SAP130, RPS6, TANC2, DLG5, ARHGAP44, PPP2R5C, CENPF, SYTL2, RPL30, RBM15, FOXK2, PSMD2, NAA15, SSR4, SREBF1, MYH14, CUL4A, SUMF2,
RTF2, DCUN1D4, TAPBP, STAT3, VAPA, NUBPL, ASF1B, GCLC, PRMT2, SLC9A7, RDH11, SLTM, MAML3, KPNB1, XPO4, EHMT1, JPT1, SEPTIN9, TAF2, POLA2, RPS3, PSMA5, TRAF3, ACTG1, RPS7,
GNAI3, INSIG1, MYO1B, PPDPF, CSRP1, UBE2G2, PIEZO1, DDB2, CCT3, PRAG1, USP15, MBTPS1, DTNA, CCND1, EIF2AK1, COL18A1, NEO1, PPP3CA, PKP4, SEC23IP, ASPM, PUM1, VPS53, HERC6

Gene list: MCF7 PF-573228 1ΜM 24H
